Organism: Homo sapiens
Source: Harmonizome dataset LINCS L1000 CMAP CRISPR Knockout Consensus Signatures
Set type: gene perturbation
Association: gene-gene associations by differential expression of gene A following perturbation of gene B
Measurement: gene expression by L1000 assay

Increased expression (250):
EPHB2, TUBB6, AKR1B10, FCGBP, ACKR3, GJA1, AKR1C3, EIF5A, PLA2G2A, MAP7, CD14, SNAP25, NID2, CA12, MYRF, TFF1, CRIP1, GPX2, FN1, H2AC6, ADIRF, SCNN1A, LGALS4, TNFAIP2, GBP2,
CDC25B, KLK10, F2RL1, CA2, NEBL, FERMT1, ACTB, RHOBTB3, KLK6, UGT2B17, MYO5C, IL15, KDM3A, PSIP1, IRF1, PPARG, RBM34, CEACAM5, LAMB1, RARRES1, KYNU, ID1, AK4, CYFIP1, SLC39A8,
RMND1, ZBED2, CAV1, TRIM16, CYTH1, PI3, CFH, ADM, RNASET2, NDRG1, PDGFD, ATP6V1D, CHST15, FUT8, PFKFB3, ALDH3A1, MATN2, ARPP19, STMN2, IGFBP6, OPHN1, CXCL8, ZNF721, GPRC5A, TSPAN8,
LAMA4, PTK2, GSTM3, SULT1C2, ID3, SMAD6, PLOD2, SELENOT, AREG, CTSS, SPINK4, DDR2, MYOF, HILPDA, CST3, COLEC12, SEMA3B, AOC1, TPBG, TPM4, FLNB, CLCA1, MET, KRT8, OXA1L,
CNOT4, EIF2S3, RHOB, GALNT10, CHEK2, FOSB, CTNNB1, TP53I3, PELI2, FSCN1, RBBP4, TTC28, COL1A2, MLLT3, BASP1, FCGR2A, VSIG4, DCPH1, GPX1, DUSP1, BMP6, PTGDS, ADCY9, SHTN1, GPA33,
SPRR3, GAS6, UGT8, CST1, JUP, CFI, PLP1, MAL, HSPA2, DENND4C, CAV2, JUNB, SAT1, IFRD2, SLC12A2, CFD, REEP5, ITGB4, NRCAM, GMDS, PRRG1, S100A2, MMD, CDH17, NEAT1,
CHMP2B, TRAM1, FOXF1, METRN, LMBRD1, KLK8, ITM2C, ISG20, TRH, SERPINA1, ETNPPL, RASSF2, CXCL3, SERPINB1, EZR, LAMC2, SCD, AHNAK, SLC27A2, DAPK1, CLDND1, ABLIM1, KLF5, LPAR1, REG1A,
SCG5, THSD7A, DNAJB9, KLK11, PARP12, JPT1, ADAMTS1, ATP10B, DGLUCY, RRAGA, PON2, GUSBP3, CFLAR, RNF167, ZNF160, GRK5, COL9A3, CST4, IGFBP5, CKS2, VSNL1, CD93, LOXL2, FRMD4B, TXN,
HMGCS2, AK1, PTPRD, CDA, CNTN1, CXCL11, VWF, TADA2A, SLC12A8, EREG, LAMA3, IL6ST, PKP3, CASP1, MYO1D, HNRNPL, PCCB, GPHN, BNC2, ETS2, L1TD1, SPON1, S100A7, TOMM20, LTA4H,
DEFA6, COL6A2, MN1, ERAP2, KHDRBS3, EIF1AY, SERPINB6, TMPRSS4, TYMP, SYT1, IFI6, LTBP2, S100A14, SEL1L3, TMOD1, FOSL2, TMEM47, COL5A1, TNS3, ITGA5, KRT7, PCYOX1, ENO2, PSAP, HEPH

Decreased expression (250):
NFATC3 LTF GNAS CXCL14 AZGP1 A2M CYP1B1 NIBAN1 DKK1 ASPN MSMB TACSTD2 GABRP SPRED2 DEFA4 PRG2 AQP3 CYP4B1 CRISP3 GPNMB MOXD1 PAK1 TARP APOD PEG10
ARG2 JAG1 CEBPA ADH1B SCGB2A2 DPT VTCN1 ELF5 SFTPB STK26 POSTN TSPYL5 MMP7 PPM1H CEACAM8 SFTPA2 ZBTB16 FABP7 PDHX XIC IKBKE CAMP HOXB2 SOAT1 CD36
GEM TIMM22 RRS1 PCOLCE2 C1orf115 ITGA4 CCL20 MPO AMDHD2 MCOLN1 HOXC6 TIMP3 CD1C PLA1A HDAC9 SORBS2 NUDT9 TMX4 FGG C2CD2 CPB1 XCL1 FRZB SETD6 HOXC10
IGFBP2 TESC ZCCHC2 XYLT1 ALOX5AP FST USP13 SYCP2 POMZP3 KRT15 AKAP8 DCLK1 CTSG MAP9 SCGB1D2 SERPINF1 GATA3 SCAF4 CHD1L MARK1 SAMD4A ADCY2 BBOX1 FOXM1 SFTPD
ARMCX1 CD1E CCL19 CCL5 SIX2 CXCL13 LCP1 PIK3R1 CD1B PDLIM2 MMP9 KCNS3 CSRP3 MGAM PTN ALB CD52 GLS DEGS1 ETV5 B4GALT5 WIF1 SOX11 BPI PLA2G4A
SKI GGCT DDI2 GSTA1 CCN3 SAXO6 MMP8 S100A8 CTSW ENDOD1 RTN2 CLC DENND1B CHI3L1 CCL21 DSCC1 YEATS4 NPTX2 AZU1 MAOB NXN SLIT2 HLA-DQA1 CCNB2 ORM1
SYNM CNN3 FAM110B IL7R ALDH1A2 LRRC15 TACC2 SMC1A NDRG2 KLK2 CMAHP DEPP1 TDG RFTN1 PKD1P1 SHMT2 TGFBR3 CHRDL1 TULP3 MYBPC1 EFHC2 ADRB2 IL27RA WT1 PRSS8
MYBL1 FBXL14 AGTR1 STAT4 CPA3 NR2F1 TNS1 ORC1 CADPS2 PRKAR2B ZNF750 CKAP4 VPREB3 SERPINF2 PID1 LRRC47 SLC6A14 RAD51AP1 NELL2 SELL COL10A1 ARMCX2 OBSL1 IRS2 SIKE1
SOCS2 CROCCP2 OSBPL10 FOXE1 KMO CNIH3 SCGB1A1 ITGBL1 RBMS1 IL17RB TMEM158 ITK SMUG1 KLK3 ARMCX6 SFTPC WDR45B HPN MEIS2 CD63 MB FARP1 SPOCK1 F5 TCL1A
CDC7 TCEAL9 IKZF1 FKBP4 TMT1A OAT GLOD4 EFR3A SCUBE2 C1orf56 VGF CXCL12 ATXN10 MEOX1 RRM2 PDP1 GPX7 MS4A1 HSD17B6 CD7 CTAG2 ITGAE ADIPOQ EPS15L1 BEX4

Set: PRMT7
protein arginine methyltransferase 7. Arginine methylation is an apparently irreversible protein modification catalyzed by arginine methyltransferases, such as PMT7, using S-adenosylmethionine (AdoMet) as the methyl donor. Arginine methylation is implicated in signal transduction, RNA transport, and RNA splicing (Miranda et al., 2004 [PubMed 15044439]).[supplied by OMIM, Mar 2008] (NCBI Entrez Gene Database, 54496)
Link: https://ncbi.nlm.nih.gov/gene/54496
